# ZNF622 (DataSet_02_108)

Organism: Homo sapiens
Source: KnockTF
Method: differential expression after knockdown or knockout of a transcription factor or cofactor; direction is not given

Most changed genes, in the source's order (500):
HBG2, MAP1A, IL33R, S100A9, SLC15A3, HABP2, EYS, RFX6, PAEP, FASLG, UGT2B15, UGT1A6, MEP1A, HPGD, LIPH, UGT1A1, SLC17A3, MYO18B, KIAA0319, COL5A3, LRATD1, SEMA5A, TFF1, SEZ6, MCTP1,
UGT2B11, WDR86, ANXA1, OBSCN, HAO1, FLNC, ERC2, B3GNT7, CYP2C9, VANGL2, ROBO4, DLGAP5, SPINK1, SATB1, CDC25C, LOC388242, APBB1IP, RSPH10B, CCNB2, AUTS2, SOX8, ZNF423, MYH1, PIF1, RFPL4A,
KIF18B, TMEM156, ZAN, PBK, SLCO1B1, CCDC110, IL15RA, RHOD, SPC25, GIMAP2, LOC100289473, RASGRP2, ENAM, PIMREG, CDK1, CASP1, TIMP4, GDA, P2RY6, CYP17A1, RBP2, KIF18A, AQP3, RFTN1, PDZD2,
SEMA4A, XRCC2, RNASEL, TOP2A, OIP5, DUSP13B, ERCC6L, DNAH5, KIF14, CDC42EP3, LOC100132215, UGT1A3, LOC389332, DIAPH3, VNN1, NUF2, MUC5B, SNCG, KIF2C, NUSAP1, DSCC1, CYP4F22, HMMR, FGFR2, CES1P1,
ASPM, NEIL3, DPYSL3, BIRC5, ULBP1, NHERF4, CENPF, CENPA, CTCFL, NDC80, GRAMD1B, ATP2A3, CDH17, RTN1, UMODL1, HJURP, MYBL2, PRSS23, BUB1, ASF1B, FOXM1, CIMAP1D, CPA4, TROAP, SKA1,
CRABP2, AURKB, RAD51AP1, FBXO43, KIFC1, CEP55, MKI67, CLIP4, EPB41L4A, ALPI, LCN8, IQGAP3, MCM10, MELK, FAM169BP, POLQ, CAPN8, B3GNT3, CDC20, CDHR5, MND1, MAPRE3, REEP1, DUOXA2, BANK1,
RETREG1, TERT, C1QTNF12, LINC02249, SPAG5, CCNA2, CENPM, DUOX2, APOA4, OR1F1, ARHGAP11A, PRC1, DEPDC1, C19orf33, NRXN3, SLCO6A1, MIXL1, C18orf54, KRT37, UBE2C, CDCA5, BUB1B, BRCA1, E2F8, MYBL1,
CDT1, MYH11, FAM111B, ESCO2, CFAP100, GBA3, DLEU2, NCAPH, SGO1, ANTXR1, KIF24, EXO1, TNFRSF13C, CDCA8, ANLN, GTSE1, RRM2, CA14, ARHGDIB, MPPED1, POLN, DUSP5, LOC200772, TTC39A, LAMB3,
SGO2, SKA3, FLRT3, PTPRN, NGFR, SLC4A4, CD96, PROM2, KCND3, TNFSF15, CSMD1, RTKN2, TACC3, NCAPG, NEK2, FANCI, SLC22A17, CDCA3, BNIPL, C11orf96, KRTAP3-1, CIT, GARIN2, CYP2C18, ZNF695,
HSPB8, TNS4, SLC1A7, TNFSF13B, RAB3C, DSG4, MAPK15, LRRK2, ZNF681, FXYD7, APOC4, H2BC17, GPR19, GPR20, AKR1C4, CALB2, SACK1D, CNDP1, TRIM17, TUBAL3, LEFTY2, GPR61, S100A11, STMN1, ATAD5,
GATA1, UCHL1, CDC45, RAD51, DUT, E2F2, THSD4, RUMY2, E2F1, HASPIN, CSRP2, KIF23, SSPN, LRRN4, GRIP2, FOXD2, LBH, PTTG1, RGS10, BMP2, MRAP2, TK1, MYO1A, PRKCB, RPSAP52,
MCM2, MIR1307, CCDC34, E2F7, RASGRP3, CHRM4, UHRF1, HRG, PKMYT1, SMC4, RAD54L, ZNF367, TYMS, KLRK1, PYGM, KCNQ5, GCNT1, CYP2S1, CDCA7, IGFN1, TG, SLC35E4, SLC4A9, FMOD, MIP,
CALHM2, ATP6V1C2, PTGES, EDIL3, CALML6, SERINC4, LOC100129138, TNF, TWIST2, CENPK, PLG, UGT2B4, DTL, CLEC18C, PBLD, AGPAT2, AMOTL1, FRMPD2, AURKA, H2AC19, H4C8, ALOXE3, RFC3, TPX2, TTK,
PTHLH, SOCS2, MYEOV, EGR1, TLX1, ZNF622, AGR2, CCN1, CYP1A2, KAAG1, PLA2G7, ALOX15, HTR1D, EMILIN3, ESAM, BLM, CCDC18, CDKN2B, COL1A1, SNED1, CCDC73, RBM20, PTMA, ACTA1, ORC1,
STIL, WNT11, CLDN4, PAQR5, CTSO, PAG1, FANCD2, WDHD1, PHLDA2, TTYH1, IL2RB, MYLK2, CACNA1F, P2RX1, EFNB3, MFAP2, MGAT3, MDFIC, CYP1B1, CRB2, DCHS1, RASSF6, STOX2, NSUN7, ARL14,
KLRC4, RAD18, MAT2B, KIF20B, BAHCC1, POC1A, PLP1, RAMP1, SLC25A23, NRG1, COTL1, CCDC136, SPN, MIA, AKAP12, TTC9, LETM2, MMP17, HDAC9, PODN, CDA, IL18, INHBB, BRCA2, MYO15B,
MPO, GNAO1, IL12RB1, LRFN1, PODNL1, REM2, LYSMD2, ANKRD55, OLFML2A, OVCH1, RBP7, PYCARD, SNORA40, TBX15, NCAPG2, GINS1, ROBO3, CDC25B, BST1, DSC3, TINAG, ADAMTS13, MICAL2, CPA6, SGSM1,
IRF7, KRTDAP, VRK1, CHTF18, EME1, NYNRIN, CHAF1A, ICAM4, S100A2, SAA2, ANO5, GCNT3, C5orf34, BSPRY, FAM171A1, C21orf58, DPEP1, PGLYRP2, LDLRAD1, HS3ST3A1, FAM180B, CLCF1, DHFR, KIF22, B4GALNT1,
MAGEB2, LIM2, SLCO5A1, HAPLN3, GRIK4, LRRC36, CFAP157, COL6A3, HJV, CSRNP3, SHC4, LYPD6, ZNF418, HSD3B2, MFSD2B, HLA-DPA1, LILRA2, KRTAP5-8, DNM1P35, TMEM158, ORC6, CHEK1, RHEX, KLF4, DNAH17,
H2AC14, RDH12, SRPK3, FOS, RGS11, C3orf52, DBF4, NPNT, MCM5, FBXO5, ZFYVE28, SMTNL2, PRODH, CHRNA5, MTMR11, CD3D, TP73, ADAMTSL3, GPHA2, ARHGAP30, DUSP15, RNASEH2A, CARMIL2, CD109, ZNF93
